9-ING-41_RPMI-7951
Homo sapiens, Harmonizome dataset Tahoe Therapeutics Tahoe 100M Perturbation Atlas

9-ING-41 perturbation in RPMI-7951 cell line (Tahoe Therapeutics)

Set type: drug perturbation
Association: gene-drug perturbation associations by differential expression of gene following drug perturbation
Measurement: gene expression by RNA-seq

Increased expression (100):
- STC1 (stanniocalcin 1)
- B2M (beta-2-microglobulin)
- VIM (vimentin)
- FTL (ferritin light chain)
- GAPDH (glyceraldehyde-3-phosphate dehydrogenase)
- TFPI2 (tissue factor pathway inhibitor 2)
- IFI6 (interferon alpha inducible protein 6)
- MT2A (metallothionein 2A)
- RPS6 (ribosomal protein S6)
- CEMIP (cell migration inducing hyaluronidase 1)
- RND3 (Rho family GTPase 3)
- EEF2 (eukaryotic translation elongation factor 2)
- PABPC1 (poly(A) binding protein cytoplasmic 1)
- EIF2AK2 (eukaryotic translation initiation factor 2 alpha kinase 2)
- IFIH1 (interferon induced with helicase C domain 1)
- NAV2 (neuron navigator 2)
- TPT1 (tumor protein, translationally-controlled 1)
- SOD2 (superoxide dismutase 2)
- RPS8 (ribosomal protein S8)
- PMP22 (peripheral myelin protein 22)
- ANKRD28 (ankyrin repeat domain 28)
- PTMA (prothymosin alpha)
- P4HA1 (prolyl 4-hydroxylase subunit alpha 1)
- RAB7A (RAB7A, member RAS oncogene family)
- AGPAT5 (1-acylglycerol-3-phosphate O-acyltransferase 5)
- RPL12 (ribosomal protein L12)
- ATP2B1 (ATPase plasma membrane Ca2+ transporting 1)
- OSBPL8 (oxysterol binding protein like 8)
- UBC (ubiquitin C)
- IFI16 (interferon gamma inducible protein 16)
- HSP90AB1 (heat shock protein 90 alpha family class B member 1)
- CTSB (cathepsin B)
- SQSTM1 (sequestosome 1)
- NAMPT (nicotinamide phosphoribosyltransferase)
- KYNU (kynureninase)
- RPL11 (ribosomal protein L11)
- ESYT2 (extended synaptotagmin 2)
- ARFGEF2 (ARF guanine nucleotide exchange factor 2)
- HLA-B (major histocompatibility complex, class I, B)
- ENO1 (enolase 1)
- RPL23 (ribosomal protein L23)
- HDAC9 (histone deacetylase 9)
- RB1CC1 (RB1 inducible coiled-coil 1)
- GOLGA4 (golgin A4)
- PARP14 (poly(ADP-ribose) polymerase family member 14)
- CREBRF (CREB3 regulatory factor)
- BPTF (bromodomain PHD finger transcription factor)
- HLA-E (major histocompatibility complex, class I, E)
- IL6ST (interleukin 6 cytokine family signal transducer)
- IFIT3 (interferon induced protein with tetratricopeptide repeats 3)
- KLHL24 (kelch like family member 24)
- RPLP1 (ribosomal protein lateral stalk subunit P1)
- ARL4C (ARF like GTPase 4C)
- NAP1L1 (nucleosome assembly protein 1 like 1)
- RPS27A (ribosomal protein S27a)
- MINDY2 (MINDY lysine 48 deubiquitinase 2)
- HIF1A (hypoxia inducible factor 1 subunit alpha)
- RPL7 (ribosomal protein L7)
- RPS25 (ribosomal protein S25)
- CTNNB1 (catenin beta 1)
- PPP1R15A (protein phosphatase 1 regulatory subunit 15A)
- HSPD1 (heat shock protein family D (Hsp60) member 1)
- RPS16 (ribosomal protein S16)
- RPS27 (ribosomal protein S27)
- PNPT1 (polyribonucleotide nucleotidyltransferase 1)
- CDCP1 (CUB domain containing protein 1)
- FNIP1 (folliculin interacting protein 1)
- RPL31 (ribosomal protein L31)
- HNRNPK (heterogeneous nuclear ribonucleoprotein K)
- RPLP2 (ribosomal protein lateral stalk subunit P2)
- RPL37 (ribosomal protein L37)
- HERC5 (HECT and RLD domain containing E3 ubiquitin protein ligase 5)
- ARID4B (AT-rich interaction domain 4B)
- RPL15 (ribosomal protein L15)
- SFTPA2 (surfactant protein A2)
- RPL34 (ribosomal protein L34)
- PLOD2 (procollagen-lysine,2-oxoglutarate 5-dioxygenase 2)
- RPS13 (ribosomal protein S13)
- CAMK2D (calcium/calmodulin dependent protein kinase II delta)
- CENPF (centromere protein F)
- ANKIB1 (ankyrin repeat and IBR domain containing 1)
- RPS20 (ribosomal protein S20)
- ANXA2 (annexin A2)
- FTH1 (ferritin heavy chain 1)
- NPM1 (nucleophosmin 1)
- EIF1 (eukaryotic translation initiation factor 1)
- NIPBL (NIPBL cohesin loading factor)
- SP100 (SP100 nuclear body protein)
- PRKDC (protein kinase, DNA-activated, catalytic subunit)
- LAMP2 (lysosome associated membrane protein 2)
- RPL5 (ribosomal protein L5)
- BHLHE40 (basic helix-loop-helix family member e40)
- NCKAP1 (NCK associated protein 1)
- KIF5B (kinesin family member 5B)
- RPL4 (ribosomal protein L4)
- PNRC1 (proline rich nuclear receptor coactivator 1)
- RPS24 (ribosomal protein S24)
- RPLP0 (ribosomal protein lateral stalk subunit P0)
- S100A9 (S100 calcium binding protein A9)
- S100A6 (S100 calcium binding protein A6)

Decreased expression (100):
FN1, PSD3, TIMP3, COL5A1, FRMD4A, COL1A1, NDRG1, CDH13, TMEM178B, COL6A1, FNDC3B, COL1A2, NAV1, COL7A1, AGAP1, COL6A2, ZEB1, SPARC, KCNMA1, EGR1, PDE4D, ITPR1, TPM1, GBE1, FAM20C,
ASPH, LOXL2, GLIS3, IQCJ-SCHIP1, UBE2E2, NPAS2, HSPA5, GRB10, HSP90B1, TNNC1, MYH9, IGFBP3, MAML3, MAML2, VEGFA, PFKFB4, SERPINE1, EGFR, HNRNPA2B1, RRBP1, PDLIM5, VCL, TENT5A, POTEF, P4HB,
PCBP3, TNS3, SH3RF3, IGFBP5, ATXN1, RBMS3, ZBTB20, NREP, FBN1, APCDD1L, ADAMTS6, SLIT2, ADAM12, EXT1, BRIP1, INTS6, ROBO1, ZC3HAV1, THBS1, LPP, PTPRG, FLNB, ITGA5, SERPINH1, TWIST2,
ITGA1, PALM2AKAP2, DLG1, MSN, INHBA, CADM1, ACTN1, PLOD1, SCD, PKM, HIVEP3, CXCL8, SLC24A3, COL5A2, EML5, KCNMB3, SHISA5, ITGB1, COL4A2, MTSS1, MAP1B, RUNX1, ZFAND3, CAPZB, DIP2C
